Organism: Homo sapiens
Source: Harmonizome dataset NIBR DRUG-seq U2OS MoA Box Gene Expression Profiles
Set type: drug perturbation
Association: gene-drug perturbation associations by differential expression of gene following drug perturbation
Measurement: gene expression by RNA-seq

Increased expression (70):
- FKBP1A (FKBP prolyl isomerase 1A)
- UBE2C (ubiquitin conjugating enzyme E2 C)
- RRP9 (ribosomal RNA processing 9, U3 small nucleolar RNA binding protein)
- ROMO1 (reactive oxygen species modulator 1)
- THOC6 (THO complex subunit 6)
- TIMM8B (translocase of inner mitochondrial membrane 8 homolog B)
- GAPDH (glyceraldehyde-3-phosphate dehydrogenase)
- POLR2E (RNA polymerase II, I and III subunit E)
- LGALS1 (galectin 1)
- FAU (FAU ubiquitin like and ribosomal protein S30 fusion)
- NAA60 (N-alpha-acetyltransferase 60, NatF catalytic subunit)
- KRT81 (keratin 81)
- TAGLN (transgelin)
- TRIM56 (tripartite motif containing 56)
- PIH1D1 (PIH1 domain containing 1)
- LMNA (lamin A/C)
- RPL37A (ribosomal protein L37a)
- SNRPD2 (small nuclear ribonucleoprotein D2 polypeptide)
- ATOX1 (antioxidant 1 copper chaperone)
- DMKN (dermokine)
- NDUFA11 (NADH:ubiquinone oxidoreductase subunit A11)
- EIF5AL1 (eukaryotic translation initiation factor 5A like 1)
- QTRT1 (queuine tRNA-ribosyltransferase catalytic subunit 1)
- RPS7 (ribosomal protein S7)
- TRAP1 (TNF receptor associated protein 1)
- C19orf33 (chromosome 19 open reading frame 33)
- IMPDH2 (inosine monophosphate dehydrogenase 2)
- C12orf57 (chromosome 12 open reading frame 57)
- SH3GLB2 (SH3 domain containing GRB2 like, endophilin B2)
- PSMB3 (proteasome 20S subunit beta 3)
- DDIT4 (DNA damage inducible transcript 4)
- KRT18 (keratin 18)
- SERP1 (stress associated endoplasmic reticulum protein 1)
- HSPB1 (heat shock protein family B (small) member 1)
- TPM2 (tropomyosin 2)
- LSM7 (LSM7 homolog, U6 small nuclear RNA and mRNA degradation associated)
- TIMM17B (translocase of inner mitochondrial membrane 17B)
- RNASEH2C (ribonuclease H2 subunit C)
- SRMS (src-related kinase lacking C-terminal regulatory tyrosine and N-terminal myristylation sites)
- SNRPA (small nuclear ribonucleoprotein polypeptide A)
- MFGE8 (milk fat globule EGF and factor V/VIII domain containing)
- MAPK12 (mitogen-activated protein kinase 12)
- HMGA1 (high mobility group AT-hook 1)
- TBCB (tubulin folding cofactor B)
- TAGLN3 (transgelin 3)
- ECD (ecdysoneless cell cycle regulator)
- KRT17 (keratin 17)
- BLVRB (biliverdin reductase B)
- CUEDC2 (CUE domain containing 2)
- PPP4C (protein phosphatase 4 catalytic subunit)
- RUVBL2 (RuvB like AAA ATPase 2)
- MICALL2 (MICAL like 2)
- SNRPB (small nuclear ribonucleoprotein polypeptides B and B1)
- PPP1CA (protein phosphatase 1 catalytic subunit alpha)
- NXT1 (nuclear transport factor 2 like export factor 1)
- PLEC (plectin)
- ABHD14B (abhydrolase domain containing 14B)
- UCK2 (uridine-cytidine kinase 2)
- MRPL13 (mitochondrial ribosomal protein L13)
- ZNRD2 (zinc ribbon domain containing 2)
- SNU13 (small nuclear ribonucleoprotein 13)
- MVP (major vault protein)
- UQCR11 (ubiquinol-cytochrome c reductase, complex III subunit XI)
- RPS5 (ribosomal protein S5)
- NDUFB10 (NADH:ubiquinone oxidoreductase subunit B10)
- MYL2 (myosin light chain 2)
- UBC (ubiquitin C)
- RPL18A (ribosomal protein L18a)
- VAPA (VAMP associated protein A)
- TAF6 (TATA-box binding protein associated factor 6)

Decreased expression (62):
DHRS2 COX7A2 RPL10A MRGBP RPS8 COA4 PSMB9 SRSF9 UQCRH ACTG1 RPS27A FTH1 RPS17 AP2B1 TCAIM ESYT1 PROC PLAGL2 HINT2 CLPTM1L IST1 SORT1 EIF3B FEN1 CMTM8
GLCE TPT1 MTHFD2 VMP1 EIF1 TARDBP SNAP47 HLA-B ACTN1 TMED10 PPM1G CHERP STMN1 SPPL2A RPS4X TBC1D2 NME7 PI4KA POMP PDSS1 SMG1 NDUFS8 NLRP4 SRP9 RPS23
SARAF RPS20 NDN FUCA2 HNRNPR HENMT1 SMG6 ATXN2 CENPF TOP1MT ID1 GGA3

Gene list: AC-51-WE57_0.1uM
Dose=0.1uM, Diphenhydramine, Histamine H1 Receptor Antagonists targeting HRH1 (Novartis, 3100)
Link: https://pubchem.ncbi.nlm.nih.gov/compound/3100
